# FGD5-AS1-ASO_G0225733_AD_06-DEGs

Organism: Homo sapiens
Source: Enrichr library FANTOM6 lncRNA KD DEGs
Set type: genes differentially expressed after knockdown, knockout, mutation or overexpression of the named gene
Resource: https://fantom.gsc.riken.jp/6/

Up-regulated or higher (18):
AHR, CCDC74B, CD109-AS1, COL14A1, CTSO, FAXDC2, IL27RA, NUDT14, NUDT6, RASL12, RGS2, RHOF, RNVU1-15, RNVU1-21, RNVU1-22, RNVU1-6, TLR6, VPS9D1-AS1

Down-regulated or lower (104):
RAB32, TDRD7, PHLPP2, DDAH1, NRIP1, TMCC1, BCAR3, PDS5B, LCLAT1, CPA4, TMLHE, C12orf75-AS1, PLA2G4A, FGD5-AS1, LY6K, FGF1, THSD4, KCNK2, SUSD1, AASS, GALNT2, RASSF3, PSMG4, GLIS3, DOCK7,
DNAJC11, MYLIP, E2F4, HFM1, MYO18A, LINC00578, EPB41L3, ARNT2, KRTAP2-3, KIAA1328, USP31, ST3GAL2, NREP, MME, CLASP1, TLN1, ZFAND1, POC5, ARID1A, HDHD2, KLC2, SLC25A29, DNAJB2, CHST3, SPRED1,
NSD3, MPV17, APBB2, CDKN2D, ACTA2, CRIM1, DDIAS, IGF2R, ACTG2, STX2, PEPD, LINC03009, SLC4A2, SYNC, ACTN1, ITGB3, SLC4A8, KHNYN, MTR, SYNE1, DCBLD1, PCDH10, OPA1, GARS1, LINC00471,
ADNP, NHERF2, ATP11B, COL4A1, DICER1, IMPA2, UBE2S, LAMC1, MACF1, FGF5, GLI3, SNORD101, KCMF1, KCTD3, GJC1, RAD51B, TFB1M, CEP112, LCOR, MED13L, PDE9A, FEZ2, CEP170B, HMCN1, ANKRD13A,
CLTB, NIPA1, KISS1, PIGG
